# CPC016 NPC 24H-methyl 2,5-dihydroxycinnamate-10.0

Organism: Homo sapiens
Source: Enrichr library LINCS L1000 Chem Pert
Set type: genes differentially expressed after treatment with a drug or compound
Resource: https://clue.io/

Up-regulated or higher (80):
AAGAB, ACAT2, ACVR1, ADAM17, ADH5, ADRA2A, ALDH7A1, ANP32E, ANXA11, AOX1, APBA1, ARHGAP11A, ASRGL1, ATRAID, B4GALT1, BCAN, BCR, C1orf35, CAPG, CCDC25, CCDC30, CCL5, CCND1, CCZ1, CDHR1,
CHEK1, CLCNKB, COPZ1, COPZ2, CORO1A, COTL1, CPS1, CRADD, CREB1, CROCC, CTBP2, DKK3, DLEC1, DRAM1, EIF5B, ENDOU, EPOR, ERAP1, ERG, ERLIN1, ESR1, FGF5, GABRB3, GYS1, HRC,
JPT2, LAP3, MPC2, MRPS16, MTCL1, MVB12B, NPR1, NSUN6, NUDT9, OXA1L, PMAIP1, POP4, PTK2B, RBM15B, REEP5, RRP8, SH3BP5, SLC14A2, SLC5A6, SNHG32, STK10, SYNGR3, TBC1D1, TSC22D3, UBQLN2,
XK, YTHDF1, ZNF10, ZNF821, ZNF83

Down-regulated or lower (78):
- ODAD2 (outer dynein arm docking complex subunit 2)
- ADGRE3 (adhesion G protein-coupled receptor E3)
- ATOX1 (antioxidant 1 copper chaperone)
- ARHGAP33 (Rho GTPase activating protein 33)
- EFCAB11 (EF-hand calcium binding domain 11)
- NAV2 (neuron navigator 2)
- EIF5A (eukaryotic translation initiation factor 5A)
- NUCB1 (nucleobindin 1)
- AKT1 (AKT serine/threonine kinase 1)
- ATXN7L1 (ataxin 7 like 1)
- IFRD1 (interferon related developmental regulator 1)
- IFI44L (interferon induced protein 44 like)
- PHC1 (polyhomeotic homolog 1)
- CNOT3 (CCR4-NOT transcription complex subunit 3)
- AKR7A2 (aldo-keto reductase family 7 member A2)
- ABCE1 (ATP binding cassette subfamily E member 1)
- INHBE (inhibin subunit beta E)
- CIAO3 (cytosolic iron-sulfur assembly component 3)
- CNOT8 (CCR4-NOT transcription complex subunit 8)
- ADCK2 (aarF domain containing kinase 2)
- ARHGAP32 (Rho GTPase activating protein 32)
- COCH (cochlin)
- CENPN (centromere protein N)
- CDK16 (cyclin dependent kinase 16)
- GPRASP3 (G protein-coupled receptor associated sorting protein family member 3)
- NRP1 (neuropilin 1)
- EPAS1 (endothelial PAS domain protein 1)
- CSGALNACT2 (chondroitin sulfate N-acetylgalactosaminyltransferase 2)
- CUL9 (cullin 9)
- ASXL2 (ASXL transcriptional regulator 2)
- CRISP3 (cysteine rich secretory protein 3)
- TGFBR2 (transforming growth factor beta receptor 2)
- AXIN1 (axin 1)
- GFPT1 (glutamine--fructose-6-phosphate transaminase 1)
- CDKN2D (cyclin dependent kinase inhibitor 2D)
- GUCY1A2 (guanylate cyclase 1 soluble subunit alpha 2)
- CDH4 (cadherin 4)
- RPL39L (ribosomal protein L39 like)
- EIF1AX (eukaryotic translation initiation factor 1A X-linked)
- CRK (CRK proto-oncogene, adaptor protein)
- ALDH18A1 (aldehyde dehydrogenase 18 family member A1)
- H2AC6 (H2A clustered histone 6)
- HBB (hemoglobin subunit beta)
- KIF14 (kinesin family member 14)
- FAM149B1 (family with sequence similarity 149 member B1)
- ELAVL1 (ELAV like RNA binding protein 1)
- EBAG9 (estrogen receptor binding site associated antigen 9)
- DNAJC9 (DnaJ heat shock protein family (Hsp40) member C9)
- ALDH1A3 (aldehyde dehydrogenase 1 family member A3)
- KIAA0319L (KIAA0319 like)
- PPFIBP2 (PPFIB scaffold protein 2)
- BLCAP (BLCAP apoptosis inducing factor)
- FBXL12 (F-box and leucine rich repeat protein 12)
- CRHR2 (corticotropin releasing hormone receptor 2)
- MFNG (MFNG O-fucosylpeptide 3-beta-N-acetylglucosaminyltransferase)
- HFE (homeostatic iron regulator)
- GM2A (ganglioside GM2 activator)
- OGDH (oxoglutarate dehydrogenase)
- ABCC3 (ATP binding cassette subfamily C member 3)
- CDKL3 (cyclin dependent kinase like 3)
- PPP1R17 (protein phosphatase 1 regulatory subunit 17)
- CDC42BPA (CDC42 binding protein kinase alpha)
- OAZ2 (ornithine decarboxylase antizyme 2)
- BNIP3L (BCL2 interacting protein 3 like)
- EPX (eosinophil peroxidase)
- GNAI3 (G protein subunit alpha i3)
- ASB8 (ankyrin repeat and SOCS box containing 8)
- EID1 (EP300 interacting inhibitor of differentiation 1)
- CLEC7A (C-type lectin domain containing 7A)
- PSMA7 (proteasome 20S subunit alpha 7)
- STAMBP (STAM binding protein)
- APRT (adenine phosphoribosyltransferase)
- LOC100287483
- HNRNPA3 (heterogeneous nuclear ribonucleoprotein A3)
- PPIA (peptidylprolyl isomerase A)
- ECPAS (Ecm29 proteasome adaptor and scaffold)
- HNRNPL (heterogeneous nuclear ribonucleoprotein L)
- IL27RA (interleukin 27 receptor subunit alpha)
